CRCGN009_HEPG2_24H:J09
Homo sapiens, Harmonizome dataset Carcinogenome Chemical Perturbation Carcinogenicity Signatures

dimpylate 5.23 um perturbation at 24 h in HEPG2 (Carcinogenome)

Set type: small molecule perturbation
Association: gene-small molecule perturbation associations by differential expression of gene following small molecule perturbation
Measurement: gene expression by L1000 assay

Increased expression (16):
- LCN2 (lipocalin 2)
- CYCS (cytochrome c, somatic)
- MAP7 (microtubule associated protein 7)
- PLSCR1 (phospholipid scramblase 1)
- PPARG (peroxisome proliferator activated receptor gamma)
- MYLK (myosin light chain kinase)
- HLA-DMA (major histocompatibility complex, class II, DM alpha)
- ZFP36 (ZFP36 zinc finger CCCH-type)
- ANO1 (anoctamin 1)
- DIPK1A (divergent protein kinase domain 1A)
- EPN2 (epsin 2)
- ABHD6 (abhydrolase domain containing 6, acylglycerol lipase)
- PLSCR3 (phospholipid scramblase 3)
- HERC6 (HECT and RLD domain containing E3 ubiquitin protein ligase family member 6)
- NUDT9 (nudix hydrolase 9)
- VAV3 (vav guanine nucleotide exchange factor 3)

Decreased expression (20):
IARS2, VAT1, GNAS, DNAJA3, GOLT1B, BLCAP, HERPUD1, LDHD, HSD17B11, ADI1, NVL, ZMIZ1, CCNB2, NGRN, TLR4, RGS2, SCAND1, PDZD2, PCNA, GLOD4
